Set: Cytarabine-487 mg/kg in Saline-Rat-Spleen-3d
Species: Rattus norvegicus
Database: Enrichr library DrugMatrix
Set type: genes differentially expressed in rat or human cells and tissues after a compound
Resource: https://ntp.niehs.nih.gov/drugmatrix/

Up-regulated or higher (331):
Cd48, Picalm, Rarres2, Mfge8, Cops4, RGD1561181, Nlgn2, Fgl2, Ythdf3, Mrpl53, Ddx39a, Rps11, Psma2, Glrx3, Mrps5, Pfdn5, Ilk, Fmnl1, Gabarap, Sdhd, Septin1, Prdx1, Sdf2l1, Smad5, Tagln,
Cxcl10, Mgat3, Hmgb1, Irf1, Mrpl32, Lgals3bp, RT1-Da, Ctsc, Vps29, Rps10, Stmp1, Psmb10, Tnfsf12, Psme3, Tmt1a, S100a4, Prps1, Emb, Eif2s2, Rnps1, Tmem128, Kifc1, Srm, Ctsz, Dapk1,
Adora3, Hmbs, Glod5, Btf3, Npy, Hmox1, Prelid1, P4hb, Ndufb8, Eef1g, Arpc1b, Lage3, Psmb7, Gypc, Atp5f1a, Nop58, Ca2, Rab5if, Apoa1, Copb2, Rps19, C1qc, Ctss, Minpp1, Cct2,
Tmem223, Dctpp1, Selenop, Polr2c, Ndfip1, Hspa5, Bzw1, Hspe1, Ccr7, Rps5, Cycs, Irf7, Mapre1, Timm13, Vcam1, Fcna, Ghdc, Mpc1, Ccl5, Memo1, Nup153, Banf1, Lyz2, Faap24, Pnrc2,
Atp5mc1, Hnrnpa1, Comt, C1s, Klrd1, Rps7-ps20, Nptxr, Nubp1, Anapc5, Mrps14, Iah1, Itm2c, Mag, Limd2, Cavin2, Hmgb2, Khk, Prdx4, Atp5mc3, Psmb9, LOC120102456, Pcbp1, Septin2, Rpl35a, Cd63,
Ewsr1, Ptprc, Atp5mf, Gsta2, Ltap1, Ppa1, Manf, Suclg1, Psma1, Tfrc, Sdhb, Papss1, Sdcbp, Rab11b, Pdcd6ip, Hemgn, Hspa8, Rbbp7, Nudt21, Srd5a3, Inpp5b, Hnrnpm, Tceal8, Dynll1, Cp,
Cd36, Psmd4, Mki67, Atp1b3, Ptgds, Atp5f1d, Rnh1, G3bp2, Gsta3, Hipk1, Sft2d1, Dnaja2, Prf1, Ldha, Plac8, Lamp1, Cd5, Fbxl5, Cox7b, Ubqln1, Npc2, Tsc22d1, Dstn, Zfp638, Nr1h3,
Alox15, Impact, Gngt2, Col18a1, LOC120101643, Ddx21, Hikeshi, Rpl6, Rps20, Dhrs1, Oxa1l, Nedd4, Rps17, Lamtor2, Pfdn1, Ostf1, Prph, Esd, Rpl13a, Eif3h, Tram1, Bri3, Tbca, Ppm1a, Rpl23,
Ciao2a, Eef1e1, Ptpn7, Myh9, Serpinb9, Mob1a, Rpl29, Npm1, Rbm3, Fth1, Lrg1, Fabp4, Pklr, Tmed2, Rab3ip, Nudt4, Degs1, Snx2, Ppp1cc, Cacybp, Timm23, Ran, Taldo1, Cops9, Gdi2,
Tpd52l2, Farsb, Serp1, Mrpl9, Fbl, Ibsp, Tsc22d3, Spcs3, Snw1, Atp5pb, Eif4a1, C17h6orf62-ps1, Gzmm, Cstb, Arf5, Ipo7, Tfdp1, Ets1, Cd8a, Higd2a, Pecr, Fermt3, Snx3, Bsg, Tarbp2,
Tacr1, Uqcrc2, Tgfbr1, Psmd6, Cpeb4, Hnrnpf, G0s2, Map2k5, Nap1l4, Irf5, Herpud1, Selenof, Bcap31, Mcm4, Eef1b2, Dazap1, Sert1, Cox7a2l, Anapc11, Rpl12, Rpl10a, Gja1, Aldh16a1, Dek, Shisa5,
Ggh, Ybx1, Pcna, Ptpn18, Rexo2, Asah1, Atp5f1c, Jagn1, Prr14l, Lck, Trir, Cope, Tpm4, Dusp2, Atp5po, Srsf11, Cks2, Tmbim6, Rrm1, Pdia4, Ccna2, Plaat3, Cox5a, Pabir1, Cmpk1,
Mrps23, Ddx27, Dock8, Psma4, Id3, Rai14, Col4a1, Gbp2, Acta2, Rpp30, Acyp1, Slc25a3, Chtopl1, Adprs, Map3k12, Ccni, Cd53, Txn1, LOC100910973, Arhgdib, Adgre5, Llph-ps1, Ppp1ca, Snrpb, Lamp2,
Psmb4, Entrep3, Sfpq, Slc7a9, Canx, Rad23b

Down-regulated or lower (269):
Use1, Lsm5, Arl5c, Cd3d, Cnpy3, Vim, Syk, Psma6, B3GNT1, Rps8, Stk38, HIAT1, Tsc22d4, Cfl1, Pgap6, Il16, Furin, Zcchc7, Racgap1, Ypel4, Arl2bp, Ankmy2, Wdr1, Tpm2, Tuba1b,
Zfp469, Psmd2, Prg2, Tpt1, Ptp4a3, Abi3bp, Serbp1, Trappc13, Dyrk2, Cdipt, Sf3b2, Smap2, Stat2, Fcmr, Ppp2r1b, Rpsa, Lypla2, Sar1b, Rbm8a, Atosb, Pik3cd, Trim5, Fmnl3, Ap1s2, Tmem176a,
Jmjd1c, Cdkn2c, Mta2, Cdh1, Tmem50a, Imp3, Ece1, Cib1, Haus4, Rere, Cpa1, Psmb3, Ap2m1, Arap1, Rnf10, Eef2, Zfand6, Vdac3, RGD1564906, Marcks, Srrm2, Ddx6, Papola, Mmp14, Gstp1,
Tollip, Mkrn1, Clps, Sptlc1, Ss18, Rasa3, Dnase1l3, Anp32e, Qki, Selenow, Marf1, Zfc3h1, Nfe2, Jak3, Tmod1, Rsad2, Fundc1, Zfp644, Tcf4, Ppp3ca, Clns1a, Laptm4b, Tspan3, Vdac2, Hdac1,
Atp2b1, Wbp2, Usp7, Etnk1, Ifngr1, Tns1, ELA2, Dnmt1, Gmfg, Msl2, Xpo7, Slc40a1, Amfr, Zfx, Macroh2a1, Ddx24, Itpa, Mfn2, Pi4ka, Stat3, Rmi1, Atp6ap2, Zeb1, Hbs1l, Txnip,
Rack1, Rnaset2, Fbxo7, Ybx3, Urod, Glul, RT1-DMb, Sypl1, Clk4, Pnp, Lrp6, Slpi, Add3, Cpb1, Pacc1, Rhog, Trim27, Rcor1, Maf, LOC685548, Stap1, Nufip1, Kel, Wipf1, Tyrobp,
Ltbp4, Brox, Secisbp2l, Dennd4b, Pla2g1b, Irf2bpl, C1qa, Sub1, Nup210, Arhgef12, Gpcpd1, Abhd8, Dhrs11, Pcolce, Klf6, Rab24, Unc93b1, Sptbn1, Arhgef18, Mpp1, Septin9, Ubl3, Flna, Rnase4, Mtarc2,
Rnasel, Pip4k2a, Cr1l, Spon2, Tagln2, Sertad2, Prr14, Pan3, Ppp1r9b, Ankrd13c, Diaph1, Ptpa, Cblb, Fbxw5, Pgk1, Tln1, Notch2, Tbce, Tmcc2, Dennd5a, Slc25a30, Ip6k1, Aif1, Spop, Akap17a,
Nedd4l, Ints14, Dnpep, Uhrf2, Cd37, Stt3b, Ccnt2, Sparc, Atrnl1, Ube2j2, Pgam1, Stk10, Popdc2, Lyl1, Galnt2, Rbm10, Nsun2, Gp2, Mknk1, Sft2d2, Asic3, Pitpnb, Hmga2, Ptpn6, Med1,
Sycn, Cotl1, Acsl4, Wdr13, Tmed9, Ptprj, Bpgm, Eln, Swi5, Osbpl9, Lig4, Hmgn3, Cela1, Sh3bgrl3, Alas2, Hip1r, Casp2, Arl8b, Cxcl12, Cxxc5, Fbln5, Hnrnpk, Rps6, Nomo1, Trappc2,
C1h9orf40, Tor1aip1, Abcb6, Son, Plcg1, Gpsm3, Ucp2, Top1, Gle1, Slu7, Mgp, Pts, Dab2ip, Rps15, Eif5, Cnot10, Zfp36l1, Calm2, Gga3
